# BRD-K18194590_MEPHENTERMINE SULFATE_HA1E_24.0_h_10.0_um

Organism: Homo sapiens
Source: Harmonizome dataset LINCS L1000 CMAP Signatures of Differentially Expressed Genes for Small Molecules
Set type: small molecule perturbation
Association: gene-small molecule associations by differential expression of gene following small molecule perturbation
Measurement: gene expression by L1000 assay

Increased expression (60):
- 1060P11.3
- ALOX5 (arachidonate 5-lipoxygenase)
- AQP1 (aquaporin 1 (Colton blood group))
- AZGP1 (alpha-2-glycoprotein 1, zinc-binding)
- C5AR1 (complement C5a receptor 1)
- CD200 (CD200 molecule)
- CD300A (CD300a molecule)
- CELSR1 (cadherin EGF LAG seven-pass G-type receptor 1)
- CHI3L1 (chitinase 3 like 1)
- CLIP3 (CAP-Gly domain containing linker protein 3)
- COG7 (component of oligomeric golgi complex 7)
- COL8A2 (collagen type VIII alpha 2 chain)
- CPB1 (carboxypeptidase B1)
- CRISP3 (cysteine rich secretory protein 3)
- CTNND1 (catenin delta 1)
- CYP1B1 (cytochrome P450 family 1 subfamily B member 1)
- DCN (decorin)
- DEPP1 (DEPP autophagy regulator 1)
- E2F2 (E2F transcription factor 2)
- EIF5A (eukaryotic translation initiation factor 5A)
- ESR1 (estrogen receptor 1)
- FGFR2 (fibroblast growth factor receptor 2)
- FILIP1L (filamin A interacting protein 1 like)
- GCLC (glutamate-cysteine ligase catalytic subunit)
- GMPR (guanosine monophosphate reductase)
- GRIA2 (glutamate ionotropic receptor AMPA type subunit 2)
- GUCY1A1 (guanylate cyclase 1 soluble subunit alpha 1)
- HOPX (HOP homeobox)
- HOXB2 (homeobox B2)
- ID1 (inhibitor of DNA binding 1)
- ID4 (inhibitor of DNA binding 4)
- IDO1 (indoleamine 2,3-dioxygenase 1)
- INSM1 (INSM transcriptional repressor 1)
- ITGA8 (integrin subunit alpha 8)
- LPAR6 (lysophosphatidic acid receptor 6)
- LYZ (lysozyme)
- MMP7 (matrix metallopeptidase 7)
- MMP9 (matrix metallopeptidase 9)
- MSMB (microseminoprotein beta)
- NEFH (neurofilament heavy chain)
- PERP (p53 apoptosis effector related to PMP22)
- PLPP3 (phospholipid phosphatase 3)
- PPP2R5E (protein phosphatase 2 regulatory subunit B'epsilon)
- QPCT (glutaminyl-peptide cyclotransferase)
- RGS1 (regulator of G protein signaling 1)
- RTN1 (reticulon 1)
- S100A8 (S100 calcium binding protein A8)
- S100A9 (S100 calcium binding protein A9)
- S100P (S100 calcium binding protein P)
- SERPINA1 (serpin family A member 1)
- SLC1A3 (solute carrier family 1 member 3)
- SLC7A7 (solute carrier family 7 member 7)
- SOCS2 (suppressor of cytokine signaling 2)
- ST18 (ST18 C2H2C-type zinc finger transcription factor)
- TACSTD2 (tumor associated calcium signal transducer 2)
- TARP (TCR gamma alternate reading frame protein)
- TFAP2A (transcription factor AP-2 alpha)
- TMEM158 (transmembrane protein 158)
- TNFRSF21 (TNF receptor superfamily member 21)
- TPD52L1 (TPD52 like 1)

Decreased expression (32):
- SKP1 (S-phase kinase associated protein 1)
- TNFRSF10B (TNF receptor superfamily member 10b)
- CXCL8 (C-X-C motif chemokine ligand 8)
- BST2 (bone marrow stromal cell antigen 2)
- RPS27L (ribosomal protein S27 like)
- HACD2 (3-hydroxyacyl-CoA dehydratase 2)
- KHDRBS3 (KH RNA binding domain containing, signal transduction associated 3)
- CXCL5 (C-X-C motif chemokine ligand 5)
- SACS (sacsin molecular chaperone)
- TAC1 (tachykinin precursor 1)
- PIK3R1 (phosphoinositide-3-kinase regulatory subunit 1)
- MSRB2 (methionine sulfoxide reductase B2)
- EFEMP1 (EGF-like fibulin extracellular matrix protein 1)
- XPNPEP1 (X-prolyl aminopeptidase 1)
- ARHGAP15 (Rho GTPase activating protein 15)
- COL9A3 (collagen type IX alpha 3 chain)
- MACIR (macrophage immunometabolism regulator)
- SNHG32 (small nucleolar RNA host gene 32)
- TGFBR2 (transforming growth factor beta receptor 2)
- PLP1 (proteolipid protein 1)
- SLC26A3 (solute carrier family 26 member 3)
- GSTM3 (glutathione S-transferase mu 3)
- PLAC8 (placenta associated 8)
- ARHGEF6 (Rac/Cdc42 guanine nucleotide exchange factor 6)
- CXCL14 (C-X-C motif chemokine ligand 14)
- MAB21L2 (mab-21 like 2)
- IMPDH2 (inosine monophosphate dehydrogenase 2)
- TSPAN3 (tetraspanin 3)
- HOXC6 (homeobox C6)
- PDCD4 (programmed cell death 4)
- CRIP1 (cysteine rich protein 1)
- IL6ST (interleukin 6 cytokine family signal transducer)
